transfection with siRNA targeting metastasis suppressor RRM1 GSE53668 mcf7:266
Homo sapiens, Enrichr library MCF7 Perturbations from GEO

Study: GSE53668
Set type: genes differentially expressed in MCF7 cells after a perturbation
Resource: http://www.ncbi.nlm.nih.gov/geo/

Up-regulated or higher (453):
ABAT, ABRACL, ADIPOR1, ADRM1, AHSA1, AK3, AKR1C1, AMIGO2, AMOTL2, AMZ2, ANXA2, ANXA4, AP1S1, AP2M1, AP2S1, AP3S1, APPBP2, AQP3, ARF4, ARF5, ARHGAP12, ARL6IP5, ARMCX1, ARMCX3, ARMCX6,
ARPC1A, ARPC1B, ARPC2, ARPC3, ARPP19, ASAH1, ASS1, ATF4, ATOSA, ATP1B1, ATP5F1B, ATP5F1E, ATP5ME, ATP5MJ, ATP5MK, ATP6AP1, ATP6AP2, ATP6V0B, ATP6V0D1, ATP6V1D, ATP6V1F, ATP6V1G1, ATRAID, ATXN7L3B, B2M,
BAG3, BASP1, BCAP31, BEX3, BLOC1S2, BLVRB, BOD1, BRK1, BTBD1, BTG1, BZW1, C12orf57, C12orf75, C14orf119, CAP1, CAPNS1, CAPZA2, CCNG1, CD164, CD24, CD63, CD81, CDC26, CDIPT, CDKN1A,
CEACAM6, CEBPB, CERS2, CHCHD1, CHCHD2, CHMP2B, CHMP5, CHURC1, CIAO2A, CIAO2B, CIB1, CLDN3, CLDN7, CLIC1, CLIC3, CNIH1, COX5B, COX6B1, COX7A2L, COX8A, COXFA4, CSNK2B, CSRP1, CSTB, CTSL,
CUTA, CYBA, CYC1, CYP1B1, DBI, DCPH1, DCXR, DDB1, DDB2, DDIT4, DDOST, DDR1, DHX40, DKK1, DLD, DNAJA1, DNAJB11, DPM1, DSP, DSTN, DYNC1I2, DYNLL1, DYNLT1, DYNLT3, EAPP,
EDF1, EEF1A2, EEF2, EEIG2, EGR3, EID1, EIF2A, EIF2B2, EIF3I, EIF4A2, ERP29, ETFA, FAM50A, FBP1, FIS1, FTL, FUCA2, FXYD3, G6PD, GABARAP, GABARAPL2, GADD45A, GDE1, GDF15, GET1,
GHITM, GMFB, GNB2, GNG10, GNG5, GOLPH3, GPD1L, GPRC5A, GPX4, GRN, GSKIP, GSTM3, GTF2IP1, GTF3C6, GYG1, H2AC19, H2BC12, H2BC12L, H2BC21, H2BC5, HADHB, HDAC1, HEBP2, HIF1A, HIGD1A,
HIGD2A, HLA-A, HLA-C, HMGN3, HNRNPC, HSD17B10, HSPA1A, HSPA1B, HSPE1, ID1, ID2, ID3, IER2, IER3, IER5, IFITM1, IFITM2, IFITM3, INSIG1, IRF2BPL, ISCU, ISG15, ISOC1, ITGAV, ITM2B,
JTB, JUP, KIAA1191, KPNA2, KRT80, KTN1, KYNU, LAMTOR1, LAMTOR5, LAPTM4A, LAPTM4B, LASP1, LGALS1, LITAF, LOC728825, LTAP1, LXN, LYSMD3, MAGED1, MAL2, MAP1LC3B, MAPK6, MARCKSL1, MDH2, MDK,
ME1, MFSD1, MICU2, MIF, MIR21, MIR22HG, MKNK2, MMADHC, MOAP1, MORF4, MPG, MREG, MRPL10, MRPL33, MRPL36, MRPL49, MRPL53, MSMB, MSRB1, MTCH1, MTCH2, MTPN, MYD88, MYL12A, MZT2A,
NAA38, NAA50, NARS1, NAXE, NBPF11, NBPF14, NDUFA1, NDUFA13, NDUFB11, NDUFB2, NDUFB4, NDUFC1, NDUFS3, NDUFV2, NECAB1, NEDD8, NELFCD, NEU1, NICOL1, NMD3, NME4, NOL11, NOP10, NPC2, NPTN,
OAZ1, OCIAD2, ORMDL2, OST4, P4HB, PAIP2, PAPSS2, PARK7, PDIA6, PDLIM1, PEBP1, PEDS1, PERP, PFDN5, PFN1, PGAM1, PHLDA2, PKIB, PKM, PLEKHF2, PLK2, PMEPA1, PNRC1, POLR2H, POLR2J,
PPA1, PPIB, PPIC, PPM1D, PPP1CA, PPP1CC, PPP4C, PRDX1, PRDX5, PRDX6, PRR13, PRSS23, PSAP, PSMA1, PSMB3, PSMB5, PSMC6, PTP4A1, PTRH2, PTTG1IP, QARS, QPRT, RAB10, RAB25, RAB5A,
RAB5IF, RABAC1, RAP1B, RAP2C, RARS1, RBMS1, RBX1, RDX, REEP5, RHOA, RHOC, RNASEK, RND3, RNF11, RNF114, RNF149, RNFT1, RNPEP, RPL26, RPL36AL, RPN1, RPN2, RPS27L, RPS6KB1, RRAGA,
RRM2B, RTN4, S100A10, S100A11, S100A14, S100A16, S100P, SAT1, SCAND1, SDC4, SDCBP, SEC61B, SELENOF, SELENOS, SELENOW, SEMA3C, SERINC1, SERPINA3, SF3B5, SFN, SH3BGRL, SH3BGRL3, SKP1, SLC12A2, SLC19A2,
SLC25A24, SLC25A6, SLC35A1, SLC35B1, SLC38A2, SMIM26, SNHG19, SNHG8, SNX3, SNX6, SOD1, SPCS1, SPINT2, SPPL2A, SPTSSA, SRP19, SRSF9, SSR2, SSR4, STOM, STUB1, SUCLA2, SUCO, SULF2, SUPT4H1,
SYPL1, SYTL2, TAF7, TAGLN2, TALDO1, TATDN1, TAX1BP3, TBK1, TCEAL1, TCEAL3, TCEAL4, TENT5A, TGFBI, TIGAR, TIMP1, TM9SF2, TMA7, TMBIM6, TMED10, TMED2, TMEM135, TMEM14C, TMEM205, TMEM258, TMX1,
TNFRSF12A, TOP1, TP53INP1, TPD52L2, TPI1, TRIAP1, TST, TSTD1, TUBB6, TUFT1, TXNIP, UBE2A, UBE2E3, UBE2V1, UQCR10, UQCR11, UQCRC2, UQCRH, UQCRQ, USP32, USP32P2, VAMP7, VAMP8, WDR83OS, YPEL5,
ZFAS1, ZNF217, ZNG1A

Down-regulated or lower (147):
ACTB, ACTG1, AGR2, ANP32B, CA2, CALM2, CBX1, CCT6A, CDC20, CDK1, CDKN3, CEP15, CKS2, COX6C, COX7C, DCAF6, DDX39A, DUT, EEF1A1, EEF1A1P9, EIF4A1, FAU, GAPDH, GGCT, H1-0,
H2AZ1, H3-3B, H3P6, H4C3, HMGB1, HMGB2, HMGN1, HMGN2, HMMR, HNRNPA1P10, HNRNPA3, HNRNPAB, HSP90AA1, HSPA8, HSPD1, HUWE1, KARS1, KIF20A, KRT18, KRT19, LMNB1, MIR1244-3, MRFAP1, MRPL3, MT-ATP6,
MT-CO1, MT-CO2, MT-ND2, MT-ND3, MT-ND4, MTHFD1, NACA, NHP2, NPM1, NUCKS1, PABPC1, PABPC3, PPIA, PRC1, PRR11, PSMD6, PTGES3, PTMA, PTMAP5, PTTG1, RACGAP1, RACK1, RAN, RPL10A, RPL12,
RPL13AP6, RPL18, RPL21, RPL23A, RPL24, RPL27, RPL27A, RPL3, RPL30, RPL32, RPL34, RPL35, RPL36A, RPL37A, RPL38, RPL39, RPL4, RPL41, RPL6, RPL7A, RPL8, RPL9, RPLP0, RPLP0P6, RPLP1,
RPS11, RPS12, RPS13, RPS14, RPS15, RPS15A, RPS16, RPS17, RPS18, RPS2, RPS20, RPS21, RPS23, RPS24, RPS25, RPS27, RPS29, RPS3, RPS3A, RPS4X, RPS5, RPS6, RPS7, RPSA, RRM1,
RRM2, RUMY4, SET, SLC25A5, SLC39A6, SLIRP, SNRPG, SRSF2, TFF1, TMSB4X, TPD52L1, TPT1, TPX2, TRMT5, TSPAN13, TUBA1B, TUBA1C, TUBB, TUBB4B, UBA52, UBC, YBX1
